Perturbed factor: UBE2L3 (DataSet_04_055)
Organism: Homo sapiens
Source: KnockTF
Method: differential expression after knockdown or knockout of a transcription factor or cofactor; direction is not given

Most changed genes, in the source's order (500):
TNFRSF9, FUT1, GGT3P, ETV1, SYN1, KEL, LILRA2, KIRREL2, CELA3A, DNM3, DUOX2, C11orf86, DACT1, MAGEA9B, USP44, IL10RA, PDCD1, RNF112, BAAT, GOLGA8G, DUOXA2, EYS, RAB3C, SLC25A47, PLPP2,
KLF2, SLC16A9, LTB, ALOX5AP, FSTL5, CCNB3, CFAP100, LAMB4, PHOSPHO1, NRSN1, NRG1, PRSS22, ITGA5, KRT39, DELEC1, PHLDA2, RFTN1, LEFTY2, LOC100133920, TLCD3B, ABCA9, PCDHA11, IYD, KLHL29, JUNB,
PRR7, EPB41L4A, RASGRP3, CEACAM22P, AQP3, CPLX1, PSG8, CTRB2, SCAND1, HOXD1, UBE2L3, PRPH2, PARP8, FGF18, CCDC144A, S1PR4, SCN5A, HDX, RGS11, ULK2, LGR6, TNNI1, ZNF454, HTR1D, DCHS2,
FAM177B, CCNI2, HLA-G, NOXA1, LOXL1, TSPAN11, BCL2A1, ST18, NPHS1, KCNAB1, ZBTB7C, BHLHA15, ELMO1, HIVEP3, NTS, DIO2, UGT1A1, ALDH3A1, SMTNL2, CYP7A1, PTPRN, TBC1D26, IGFBP2, SLC1A1, LAMA4,
SASH3, RSAD2, TM4SF18, ANKRD33, RNF150, KCNQ5, SAMD5, ANKRD20A3P, CYP17A1, AKR1C4, LAIR1, GFI1B, SPACDR, PCSK1N, PALM2AKAP2, HABP2, SLC26A8, SLC25A48, PSG9, FGFBP2, CEP170P1, CST5, DLL1, CALY, METRNL,
LOC100507334, SNX15, PECAM1, PYGM, SFTPD, NPL, ECT2L, MUSTN1, HTRA3, HS3ST3A1, ROBO4, HDAC9, FMOD, GJA9, RYR1, C5AR1, LOC200772, ZNF423, COX4I2, GGN, C8G, CPNE5, HBA2, HTN1, BHMT,
CACNA1H, SBK2, GHR, TLX2, GDPD2, GPR55, SLC10A4, CACNA1B, ICOS, CAGE1, ASB11, AMZ1, AMIGO3, MEG3, CKMT1A, FAM66C, C1QTNF9, CLDN23, RMST, TSPAN32, LAIR2, HSD17B13, RPPH1, SNX32, PLA2G3,
TAS2R10, ANKRD44, MUC5B, TREM1, ADAM21, MRGPRX4, MEIOC, BATF, NRXN2, CYTH4, FASLG, LRTM2, BSPRY, FCGR2A, VMO1, KRTAP3-1, LINGO1, KCNK13, IGFALS, TMEM232, CTLA4, CRABP2, EGFL7, ADAT3, SYT1,
ACTN2, SEMA5B, BCHE, TP53AIP1, TMOD2, CNGA4, MED12L, DNAI3, KCNJ9, KIF26B, PRSS12, TMEM200A, CD300C, NTRK1, DISP3, HTRA1, AQP6, TAS2R3, HIC1, SLCO6A1, EGR3, CACNG4, SCTR, FAM151A, PSG2,
VNN1, PAEP, HAVCR2, NOS3, ZNF628, ANKRD20A4P, LRFN4, MAGEA2, SLC6A14, PLCH2, FGFR2, DNAH7, FAM131C, TPPP, CCDC85B, S100A9, RDH12, KCTD19, KRT12, MAP3K14, VNN2, EPB41L3, CDKL4, FANK1, CNGB1,
NPW, ANO2, PHF21B, RARB, PPEF1, IL2RB, MTMR8, TRPS1, KIF1A, IFI44L, ALLC, PTPRD, IL23R, CDK5R2, B3GNT5, CSF1R, NPB, NAP1L3, MIA, CEACAM20, SLC16A6, EGR1, PSG4, ACTL8, SLC22A15,
PLSCR5, RAG1, SAMD14, AQP8, ZNF793, AKAP12, GNAO1, DDX60, VGLL3, TFF1, SLC22A16, CAV2, HRG, PRAM1, MYH15, COL6A3, CHRM4, LOC100128164, GPR179, SLC35E4, CATSPERG, CAPNS2, HPGD, PPP1R3F, LIME1,
MYO15B, ZBTB20, HBQ1, ZNHIT2, LRRC24, PLA2G4C, DAGLA, GNA15, FGF2, TRIM7, MATN1, CLDN3, TMEM266, CHST11, KSR2, NKPD1, TMEM278, TNF, SLC43A3, KIF17, CTSF, CNTD1, NICOL1, TH, DUSP5,
KREMEN2, GSTP1, MYRF-AS1, CPA6, REPS2, CMKLR1, H3-5, TBX15, SPATA2L, TM4SF19, GPRC5B, SLC1A7, KCNF1, GOLGA8IP, GDA, ESPNP, RASD1, APOLD1, TCEAL7, INSIG1, LPAL2, SYT8, CFAP92, INHBB, ISG15,
HGFAC, PIGY, SLC25A18, ARHGDIB, LRRC56, ARTN, BBLN, THSD7A, MMP25, PRDM6, ADAM23, PDZD2, CAPN9, FBN2, CRB2, OR5AU1, ADRA1D, HES7, ALOXE3, NLRP11, SLC9A4, CAPS2, KPRP, LCNL1, OR2A12,
PSG1, SPON1, RELB, SLC7A11, TMEM150B, DNAH17, ZNF837, GSDMA, ANGPTL1, UBD, GAST, PITX1, ASB16, SERPINA9, FAM174C, NPAS1, COL13A1, MEI1, NOVA1, FSD1, WNT8B, CD274, BEST1, TMEM150C, STBD1,
ADCY3, COL1A1, EPHA10, TSSK6, RPH3A, SGSM1, FAM78B, TMEM220, OR2H1, TAS2R50, B3GNT4, SCN4B, TRAPPC5, KANK4, CES1P1, ANOS1, LAMC3, RASGRP2, IPCEF1, KCNH4, MCF2, FOXN1, TPTE2, FAIM2, PCNX2,
CD226, CNDP1, FSIP1, CPAMD8, HEYL, CELP, WFIKKN2, TNFSF15, FPR3, EVPLL, PCDHGB5, MAFK, KLKB1, YWHAQ, CD72, TMEM151A, OBSCN, LAPTM5, TFF2, CHRDL2, SYPL2, ARHGEF33, DDI2, TUBB2A, FGD5,
CCL22, APC2, SLC34A3, RPL21P28, SIGLEC14, SLC17A1, PPP1R3B, ATG2A, UBTD1, OPLAH, ANKRD1, SLC4A5, HAP1, MYO15A, H2AC17, NEBL, NID2, B4GALNT2, SLC16A5, LEPR, GALNT12, CYP3A5, TULP2, KIF6, PDF,
NDUFS7, MAPK8IP2, ENPP2, ARRDC4, LENG9, ARHGAP4, KPNA7, TNNI2, MDH1B, TNFRSF13C, MYH7B, MCTP1, C6orf52, MPO, MCOLN3, CAMK2B, SDK2, CRISP3, TRIM9, SLC4A9, PCDHB3, GRIN3B, IRF6, CPXM2, CFP
